CPC014 HEPG2 6H-BRD-K25311561-10.0
Homo sapiens, Enrichr library LINCS L1000 Chem Pert

Set type: genes differentially expressed after treatment with a drug or compound
Resource: https://clue.io/

Up-regulated or higher (9):
ALOX5AP ARHGAP33 CBLL1 CR2 DSG2 LOC440434 NAXD NTRK2 STK39

Down-regulated or lower (12):
ZNHIT6 ZYX ZSCAN12 ZNHIT3 ZNF787 ZNF79 CHD7 ZZEF1 ATXN2L MAPKBP1 ZSCAN16 HCG4B
